Gene list: BRD-K11093795
Species: Homo sapiens
Database: Harmonizome dataset LINCS L1000 CMAP Chemical Perturbation Consensus Signatures
Set type: small molecule perturbation
Association: gene-small molecule associations by differential expression of gene following small molecule perturbation
Measurement: gene expression by L1000 assay

Increased expression (40):
MT1X, TNFRSF13B, TBC1D31, DERA, RHBG, SH2D4A, KLF7, CXCL12, PTK2, MT2A, PSG7, GLUD1, SMPDL3A, RPSA, ANXA10, PNLIPRP1, PFKL, PSD3, DAP, BAIAP3, PLPPR1, CEL, TK1, HPRT1, AMOT,
PPIF, RSPH6A, FGA, CATSPERZ, CAMSAP2, IL17RB, S100A14, ADAM30, SEPTIN2, CCDC71, GBX1, GALNT8, SLC2A5, SP140L, NKX2-2

Decreased expression (64):
- NMT1 (N-myristoyltransferase 1)
- RAB40A (RAB40A, member RAS oncogene family)
- HSD17B10 (hydroxysteroid 17-beta dehydrogenase 10)
- CYLC1 (cylicin 1)
- VPS28 (VPS28 subunit of ESCRT-I)
- SPATA31F2P (SPATA31 subfamily F member 2, pseudogene)
- PSMD10 (proteasome 26S subunit, non-ATPase 10)
- NFE2 (nuclear factor, erythroid 2)
- RNH1 (ribonuclease/angiogenin inhibitor 1)
- FAM13C (family with sequence similarity 13 member C)
- PDHX (pyruvate dehydrogenase complex component X)
- PLCB3 (phospholipase C beta 3)
- STAMBPL1 (STAM binding protein like 1)
- CARTPT (CART prepropeptide)
- EDF1 (endothelial differentiation related factor 1)
- NSD3 (nuclear receptor binding SET domain protein 3)
- NEFH (neurofilament heavy chain)
- NPHP1 (nephrocystin 1)
- LCOR (ligand dependent nuclear receptor corepressor)
- MTNR1A (melatonin receptor 1A)
- BTC (betacellulin)
- ATP8B3 (ATPase phospholipid transporting 8B3)
- SNTG2 (syntrophin gamma 2)
- XK (X-linked Kx blood group antigen, Kell and VPS13A binding protein)
- MYCN (MYCN proto-oncogene, bHLH transcription factor)
- AAK1 (AP2 associated kinase 1)
- RS1 (retinoschisin 1)
- RAD21L1 (RAD21 cohesin complex component like 1)
- DIAPH3 (diaphanous related formin 3)
- BST2 (bone marrow stromal cell antigen 2)
- LIG3 (DNA ligase 3)
- SLC25A6 (solute carrier family 25 member 6)
- GNAT3 (G protein subunit alpha transducin 3)
- CLCA3P (chloride channel accessory 3, pseudogene)
- HMG20B (high mobility group 20B)
- CASS4 (Cas scaffold protein family member 4)
- PSORS1C2 (psoriasis susceptibility 1 candidate 2)
- ARL4A (ARF like GTPase 4A)
- OR2F2 (olfactory receptor family 2 subfamily F member 2)
- IFT140 (intraflagellar transport 140)
- ANKRD36BP2 (ankyrin repeat domain 36B pseudogene 2)
- CDKL5 (cyclin dependent kinase like 5)
- STMN3 (stathmin 3)
- PSIP1 (PC4 and SRSF1 interacting protein 1)
- HSPA8 (heat shock protein family A (Hsp70) member 8)
- GPATCH3 (G-patch domain containing 3)
- SLC4A10 (solute carrier family 4 member 10)
- RPIA (ribose 5-phosphate isomerase A)
- NQO2 (N-ribosyldihydronicotinamide:quinone dehydrogenase 2)
- SOX17 (SRY-box transcription factor 17)
- GRIN2D (glutamate ionotropic receptor NMDA type subunit 2D)
- CCDC22 (CCC complex scaffolding subunit CCDC22)
- SLFN12 (schlafen family member 12)
- PCDHGB4 (protocadherin gamma subfamily B, 4)
- SLC15A1 (solute carrier family 15 member 1)
- KCNK7 (potassium two pore domain channel subfamily K member 7)
- TALDO1 (transaldolase 1)
- GCM2 (GCM transcription factor 2)
- NPBWR2 (neuropeptides B and W receptor 2)
- ICAM4 (intercellular adhesion molecule 4 (Landsteiner-Wiener blood group))
- ESRRB (estrogen related receptor beta)
- KRTAP4-7 (keratin associated protein 4-7)
- TMC7 (transmembrane channel like 7)
- PLA1A (phospholipase A1 member A)
